# Increased resistance to virus in HuH-7, Virus: SARS-CoV-2/SB3-TYAGNC 1.0 MOI

Organism: Homo sapiens
Source: BioGRID ORCS
Library: Toronto Knockout version 3 (TKOv3) (CRISPRn, knockout, Cas9)
Format: Pool, positive selection
Genes scored: 17813
Analysis: Quantitative genetic interaction (qGI) method (Chan, 2022)
Hit criterion: Score.1 (Differential score) > 0.0 AND Score.2 (FDR) < 0.2
Study: Chan K (2022), PMID 36597481

A genome-wide CRISPR screen was carried out to select for host factors required for SARS-CoV-2 cytotoxicity. Positive hits were identified using a modified quantitative genetic interaction (qGI) scoring method.  None of the identified gene hits selected by SARS-CoV-2 exposure were identified as essential fitness genes in the accompanying cell-essential CRISPR screen in the same cell line. (Virus exposure for 15 days at MOI = 1.0.)

Hits (25):
- BMPR1A (bone morphogenetic protein receptor type 1A): Differential score 0.763
- RGMB (repulsive guidance molecule BMP co-receptor b): Differential score 0.749
- ACE2 (angiotensin converting enzyme 2): Differential score 0.741
- POLR3B (RNA polymerase III subunit B): Differential score 0.709
- STRAP (serine/threonine kinase receptor associated protein): Differential score 0.704
- HNF1B (HNF1 homeobox B): Differential score 0.656
- MED24 (mediator complex subunit 24): Differential score 0.648
- SMAD4 (SMAD family member 4): Differential score 0.64
- CDX2 (caudal type homeobox 2): Differential score 0.607
- UBA2 (ubiquitin like modifier activating enzyme 2): Differential score 0.602
- KLF5 (KLF transcription factor 5): Differential score 0.591
- AHR (aryl hydrocarbon receptor): Differential score 0.572
- SETDB1 (SET domain bifurcated histone lysine methyltransferase 1): Differential score 0.57
- HNF1A (HNF1 homeobox A): Differential score 0.555
- TRIB1 (tribbles pseudokinase 1): Differential score 0.546
- ATP6V0E1 (ATPase H+ transporting V0 subunit e1): Differential score 0.544
- ARID1A (AT-rich interaction domain 1A): Differential score 0.535
- PIAS1 (protein inhibitor of activated STAT 1): Differential score 0.53
- ELF3 (E74 like ETS transcription factor 3): Differential score 0.512
- PCBD1 (pterin-4 alpha-carbinolamine dehydratase 1): Differential score 0.506
- ARNT (aryl hydrocarbon receptor nuclear translocator): Differential score 0.499
- METTL16 (methyltransferase 16, RNA N6-adenosine): Differential score 0.489
- CNIH2 (cornichon family AMPA receptor auxiliary protein 2): Differential score 0.479
- SMARCC1 (SWI/SNF related BAF chromatin remodeling complex subunit C1): Differential score 0.479
- ATP5PO (ATP synthase peripheral stalk subunit OSCP): Differential score 0.478

Cells: HuH-7 (Hepatoma Cell Line)
Setup: Virus Exposure, 15 Days, Virus: SARS-CoV-2/SB3-TYAGNC 1.0 MOI
Phenotype: response to virus
